A549 FILGOTINIB 10NM 24H
Homo sapiens, Enrichr library Sciplex Drug Perturbation Signatures 2025

Set type: genes differentially expressed after treatment with a drug or compound
Resource: https://jaspar.elixir.no/

Up-regulated or higher (500):
CHD3, PBK, PARK7, SET, SSR2, SNX17, GET3, RPN2, BCAP31, GTF2F1, CAVIN1, MSRB3, CALR, HMGCS1, EPB41L4A, NFIB, CDC42BPA, PLP2, PPRC1, FXR1, ANLN, PABPC1, MRPS25, TMEM123, METTL2A,
AKR1B10, BRD2, TRAPPC12, TIMM10, ZNF518A, RPL7A, SPIDR, PFKFB3, ACTG1, HDGFL3, CD109, ACSL3, FILIP1, UQCRC2, LMBR1, ACTR2, TPI1, HNRNPA2B1, MESD, TPX2, MAP2K6, RPS8, SLC45A4, SKIC3, TM4SF1,
RPL4, GPAT3, ROCK2, SFRP1, CPLX2, JAK1, HNRNPLL, BAZ2A, AHNAK2, TMBIM6, DCAF5, IER5L, KATNBL1, VPS72, EPB41L2, AGR2, TSKU, RNASE1, CELSR1, PTMS, TPGS1, BBX, PDE4B, RNF34, IL6ST,
STK39, MYH9, SMARCC2, P4HA1, LARP4B, CEACAM6, KRT81, ARL4C, ABCC2, SRC, TULP3, HSP90AA1, SON, KDM5C, ATP5F1B, BRI3BP, MASTL, IARS2, PFN1, AP1G1, OAZ1, NAMPT, RBM47, IQGAP2, TFPI2,
RC3H2, SCD, TK1, PRKD3, DNAJC5, PKM, NEO1, ACTN1, LDHB, CDC50A, EIF4G1, VDAC2, LOC112694756, AKR1B1, PMS1, HACD3, ABCC1, SMG1, UBB, YBX3, LRRC58, SCARB1, IDH1, CLIP1, SETX,
PHF14, ACACA, USP7, UBE2H, SAPCD2, R3HDM1, ATG7, SRGAP1, WWP1, RPL18, SMARCA1, AOPEP, MYO1E, RAD18, PIBF1, RTN3, WDR1, ELOVL5, RTN4, HSDL2, PTPN1, HNRNPF, WDR62, KIF4A, AKR1C2,
RBL1, ATRX, AK1, ITSN2, CUL1, NT5DC1, ATP2B1, DYNC1H1, HSPG2, ARGLU1, S100A10, MLEC, COL18A1, ALG3, H2AX, IQGAP1, STXBP4, GSK3B, WWC1, ALDH3B1, ARHGDIA, SUCO, SLC2A3, SEC31A, UBE2E3,
GALNT1, DHCR24, PRKD2, SLC7A11, AUP1, CCNJL, PIR, DCBLD2, ALDH3A1, ITGB1, MIA2, CSNK1G2, DDX42, RBFOX2, TNFAIP2, IRF2BP2, U2AF2, RPL10A, CHORDC1, UGGT1, EPAS1, FBXL5, VIM, LDHA, SFT2D2,
RPSA, S100A4, BLM, KRT18, SBF2, CCDC150, CCDC47, MYO1B, CRTAP, CHD4, DIS3L, DTNB, MARK2, FTL, SMC6, MAP1B, SSRP1, GLG1, SUZ12, IKBIP, CALM1, DIS3L2, MAP3K20, TJP1, NUP214,
GAPDH, REXO2, DAND5, DDOST, GTF2IRD1, PYGB, LRRC23, RPL19, CEP350, LRPPRC, KDELR1, PRNP, NSRP1, PPP3CA, NSD2, BNIP3L, ANXA2, MAP7, DNAJC24, ST3GAL1, ORC5, HSP90B1, IGFBP4, CYP2S1, NRIP1,
NQO1, SLC1A5, RPL30, TSPAN14, KRT8, KTN1, EIF5AL1, AKR1C1, PDE3A, NRP2, DHX57, EIF3A, KPNB1, GCLM, NCAPD2, PTPN12, SLC19A1, ZMYM4, ANP32A, RECQL, ANXA1, GSTCD, DST, MKI67, KANK1,
SMYD3, AKR1C3, BRCA1, RTTN, FERMT1, RPS5, TXN2, GSE1, EIF4G2, NDUFS4, PPIG, IPO7, ADIPOR2, UBE2Z, DICER1, YWHAE, MGST1, TUBA1B, EREG, PEG10, DDX1, TLN1, CSDE1, PSAT1, NCAPD3,
INTS2, BCAR3, MYO10, CST3, LITAF, RBBP7, IFFO2, UBL4A, ILF3, CTSB, UNKL, ASPH, PTRH2, SLC6A6, GPS1, TPR, TMSB4X, POLR2L, CENPF, CELF1, PDCD11, MED13L, ST8SIA4, MYO5A, FUCA2,
CIP2A, PCOLCE2, SARAF, HELLS, ZNF217, ANKH, MFHAS1, ADGRE5, PDLIM5, TRIP11, EFTUD2, PBX1, CASC3, DSPP, ABL2, NCKAP1, RNPS1, HNRNPU, ADAM10, ACTR1A, CIAO1, NCAPG2, MUSK, WDR43, KPNA2,
HSPD1, CMSS1, TUBB4B, YLPM1, RPL12, APRT, GNA11, GRB2, GPS2, ZKSCAN1, GPHRA, TAOK1, SLF1, FLNA, NPM1, NKTR, PRKDC, HMGN1, TRIM9, TRAPPC9, NOL9, MORC4, SH2D4A, SIK3, FADS2,
MYO9B, UBTF, RPLP2, FKBP11, GABRB3, DDX56, MYL6, MCM7, AKAP13, GTF2H3, DBF4B, VGLL4, SMCHD1, RBM15, SMAD5, NOD1, HECW1, TNKS2, WNK1, BZW1, CD320, TOR1AIP2, THADA, PLEC, XPO1,
SPTAN1, ZNF704, XPO6, EHMT1, ASPM, TMED10, TOB1, AHCTF1, B4GALT5, PA2G4, PPIB, GTF3C1, CMIP, PHF20L1, MCM10, CLDN2, CHSY1, SGCE, TCOF1, POLR1B, MARK3, CEP192, FER, RPL7, SPTBN1,
CD44, ACTN4, ALDH1A1, PEMT, SLC3A2, TOP2A, AREL1, LDLR, SLC7A1, NIPBL, CD2AP, CHCHD10, NOC2L, KIF21A, SLC7A5, DDX17, HIPK2, STK24, LARP4, HEATR5A, TMSB10, SLC25A3, RPS4X, LY6E, APMAP,
NUDT5, UBR5, ENO1, TTC6, UGDH, DHX9, POLR2E, TUBB, LARP1, VKORC1L1, CCT3, SNRPB, NUP153, CARS1, SFTPA2, CLU, PRRC2C, PTPN11, ANKRD13C, NUP155, RPS19, ACOD1, PAFAH1B1, GPX2, KMT2C,
FTH1, MTDH, CENPP, CLTA, CTCF, SIPA1L3, GDI2, RPTOR, HSP90AB1, LRP10, MCM3AP, CENPE, UQCRC1, MYEOV, ZNF451, GART, RAPGEF1, RNFT2, RBMX, SLTM, PSENEN, RPL37, ZMYM5, AP2M1, RDX

Down-regulated or lower (500):
AAK1, ABCC3, ABCC4, ABHD18, ABL1, ACBD3, ACYP2, ADAMTS10, AGAP1, AGFG1, AHI1, AKIRIN1, AKT3, AMFR, ANK3, ANKRD27, ANTXR1, ANXA4, AP3B1, APBB2, APP, APTX, ARFGEF1, ARHGAP1, ARHGAP17,
ARHGAP24, ARHGAP26, ARHGAP5, ARHGEF28, ARHGEF3, ARID1B, ARID2, ARL15, ARMH1, ASH1L, ATE1, ATF7IP2, ATM, ATP1B1, ATXN1, AUTS2, AVL9, AVPI1, B4GALT1, BABAM2, BAIAP2L1, BAZ2B, BCAS3, BICC1, BICD1,
BIRC6, BMPR1A, BMPR1B, BUD23, C1GALT1, C1RL, C5, CA12, CACNA1D, CACNA2D1, CADM2, CALU, CAMK2D, CAMKMT, CAPN2, CAPZB, CCAR1, CDC27, CDK13, CDK19, CERS6, CHCHD3, CHD9, CHKA, CLASP1,
CLOCK, CMTM4, CNNM2, CNOT10, CNOT2, CNTN1, CNTNAP3B, COA1, COL27A1, COP1, CP, CPPED1, CRIM1, CRK, CRTC3, CSGALNACT1, CSNK1A1, CSNK2A2, CTBP2, CTIF, CUEDC1, CYRIB, DAPK1, DDB2, DDX3X,
DENND11, DGKH, DHRS3, DNAJC1, DPP8, DSCAM, EDARADD, EDN1, EFNA5, EHBP1, EIF2AK3, EIF4G3, ELP3, EML4, ENOSF1, EPC1, EPHX1, EPS15, EPS8, ERC2, ETFA, ETNK1, ETV6, EXOC6B, EXT1,
FAF1, FAM107B, FAM168B, FAM177A1, FAR1, FARS2, FBXL2, FBXO11, FBXO21, FBXO42, FCGBP, FCHSD2, FGFR1, FGL1, FHIT, FHL2, FIGN, FLNB, FN1, FNBP4, FOXO1, FOXP1, FRMD4A, FSTL4, FTO,
GALK2, GALNT10, GARRE1, GATAD2A, GBE1, GCLC, GCNT2, GDNF, GIGYF2, GLIS3, GMDS, GNB1, GNE, GOLGB1, GON4L, GPATCH8, GPC6, GPCPD1, GPRC5A, GRAMD1A, GRID1, GRIN2B, GTF2I, GULP1, HDAC8,
HDHD3, HEATR5B, HECTD4, HERC4, HIF1A, HIP1, HM13, HNRNPM, HSF1, HSPA5, IBTK, IFT88, IGF2BP3, IGSF1, ILRUN, IMMP2L, INPP4B, INVS, IPO9, IREB2, ITCH, IWS1, JADE1, JMJD1C, KANSL1,
KCNT2, KDM3B, KDM5B, KDM6A, KHDC4, KIAA0232, KIAA1958, KLF12, KLHL5, KMT5B, KYNU, LAMC1, LARGE1, LDLRAD4, LEO1, LHFPL2, LIMCH1, LIN9, LMCD1, LONP2, LPAR1, LPGAT1, LRBA, LRCH3, LRMDA,
LRP1B, LUC7L, LUC7L3, LYPLA1, MACROD2, MAML2, MAML3, MAP3K5, MAP4, MAPK1IP1L, MATN2, MBD5, MBOAT7, MCFD2, MCU, MEF2A, MEGF8, MELK, METAP2, METTL16, MIS18BP1, MKLN1, MLLT10, MLPH, MORF4L1,
MPG, MRTFA, MSI2, MTUS1, MUC5AC, MUC5B, MYCBP2, MYLK, MYO18A, MYO1D, MYO9A, MZT2B, N4BP2L2, NBEA, NBEAL1, NCOR1, NCOR2, NECTIN2, NF1, NFAT5, NHS, NINL, NPAS2, NRG1, NSMCE2,
NUCB1, OCIAD1, OGA, OPHN1, OSBP, OSBPL10, OSBPL9, OXSR1, PALLD, PAPSS2, PARD3, PARP4, PATJ, PAWR, PCDH9, PCED1B, PCNX2, PCSK5, PDE4D, PDE8A, PDS5A, PDXDC1, PELI1, PES1, PHACTR2,
PHC3, PHLPP1, PIAS1, PIGL, PIK3C2A, PIK3CA, PIK3CB, PIKFYVE, PLCB1, PLCXD3, PLD5, PLEKHH2, PLPP1, PLXND1, PMEPA1, POLR3A, PON3, PPP1R21, PPP1R9A, PPP2R5C, PPP4R3A, PPP6R1, PPP6R2, PRKCA, PRKCSH,
PSEN1, PSMB7, PSMD12, PSME4, PTPN4, PTPRG, PTPRJ, PTPRK, PTPRM, PUM1, PUM2, PUS7, QKI, R3HDM2, RAB1A, RAB7A, RABGAP1L, RAI14, RALGAPA1, RAP1B, RAP1GAP2, RBM39, RBPMS, RERE, REV1,
RGS17, RHOBTB1, RHPN2, RIC8B, RIOK3, RLF, RNASE3, RNF111, RNF145, RNF149, RNF213, RNF216, ROBO1, RORA, RPL27A, RPRD2, RPS6KC1, RPS9, RSL24D1, RSRC2, SCAPER, SCN9A, SEC11A, SELENOI, SENP6,
SERINC5, SERPINE1, SETBP1, SETD5, SFXN5, SH3D19, SH3RF1, SHTN1, SKIL, SLC31A1, SLC38A2, SLC39A11, SLC39A14, SLC71A2, SMAD2, SMAD3, SMC5, SMG6, SMIM14, SMOC1, SMURF1, SNX14, SNX29, SNX4, SPAG1,
SPAG9, SPATS2, SPECC1, SREBF2, SREK1, SRPK2, SSH2, ST3GAL3, STAT3, STIM1, STX18, STYXL1, SUCLG2, SYNCRIP, SYPL1, TACC2, TANGO6, TANK, TAOK3, TBC1D8, TBCA, TBL1X, TBX18, TCF12, TENT2,
TFDP2, TFPI, TGFB2, TGFBR3, TGIF1, THOC2, THSD4, THSD7A, TLK1, TM9SF4, TMEM41B, TMTC2, TNFRSF10B, TNPO1, TNRC18, TNRC6B, TOM1L1, TP63, TPM4, TRA2A, TRIO, TRIP12, TRPC1, TRPC4AP, TRPM7,
TSG101, TUBD1, UACA, UBAP2, UBE2D3, UBE2G1, UBE3C, UBR2, ULK2, UNC13B, UNK, USP15, USP42, UTP6, UTRN, UVRAG, VCL, VMP1, VPS13C, VPS13D, VPS35L, VPS53, VPS54, VPS8, VSIG10,
WAC, WAPL, WDFY1, WDPCP, WDR20, WIPI1, WSB1, WWC2, WWOX, WWTR1, XRN2, YIPF4, YWHAZ, YY1, ZBTB20, ZCCHC7, ZDHHC21, ZFAND3, ZFAND6, ZMYND8, ZNF609, ZNF644, ZNF652, ZRANB3, ZSWIM5
